Organism: Homo sapiens
Source: Harmonizome dataset Tahoe Therapeutics Tahoe 100M Perturbation Atlas
Set type: drug perturbation
Association: gene-drug perturbation associations by differential expression of gene following drug perturbation
Measurement: gene expression by RNA-seq

Increased expression (100):
TPM3, PPP3CA, GPRC5A, P4HB, HSP90AA1, ERRFI1, BNIP3L, RPL4, UBC, SAMD4A, POTEF, ERBIN, WDR43, PDLIM5, RNF145, BRD2, PDIA6, COPA, SPRED2, ERO1A, UBASH3B, MSN, HERC4, KTN1, WAC,
HDGF, NEDD4L, PUM2, IGFBP3, FMNL2, SMOC1, NFAT5, STRN3, PLS3, AP2B1, DSCAM, MAX, SRRM1, BCLAF1, UGCG, HSP90B1, ITGB1, EIF3A, KMT2E, GON4L, NPM1, HNRNPC, EGR1, CRIM1, TOP1,
QTMAN, NUP98, ELL2, CASC3, PNN, RCOR1, HIVEP2, RPS2, NOP58, CYRIB, FGB, CABIN1, RPS6KA5, PM20D1, STAT3, USP36, FAM193A, CNOT1, TPX2, SRGAP1, CTNND1, APLP2, TBC1D8, GOLGA4, WBP11,
SETD5, INO80, MARK3, SREBF2, PDE8A, AKAP13, PYGL, LOC102724023, ENO1, ITCH, DDX24, PAWR, RPS27A, FLNB, DYRK1A, TSC22D2, MLLT10, PICALM, NR4A1, HAT1, PHF20, BRD4, FERMT2, PUM1, ADAM17

Decreased expression (100):
MT2A, ROBO2, TXNRD1, HSPA5, PDE4D, FTL, TMSB10, CYP1B1, COXFA4L3, RPL23, VIM, TPT1, TFPI2, GRAMD1B, FTH1, TM4SF1, NQO1, RPL35A, GAPDH, ASPH, RPL19, BICC1, HNRNPA2B1, IER3, NAMPT,
NRG1, RPLP1, RPS21, S100A10, ANXA2, RPS24, CXCL8, WWOX, RPLP0, YWHAZ, MYOF, RPL34, PABPC1, CALM2, DST, PLOD2, EFNA5, EIF1, TUBB, SLC7A11, LGALS1, CYP24A1, IMMP2L, PTMA, SIPA1L1,
ITFG1, THSD4, NAP1L1, AHNAK, SPTBN1, RPS5, TMEM123, DDX5, NEGR1, ALCAM, IFRD1, MAP3K20, DENND4A, RPL11, RPS4Y1, SLC38A2, RPS19, GSTP1, RNF213, RPL12, MYL12B, BIRC3, RPS25, TNPO1, HNRNPH1,
RPL38, YBX1, RPL31, TMSB4X, LANCL1, YWHAB, TKT, SF3B2, PSMA7, TFPI, RPS20, VPS13B, ATP5F1E, HMGA1, RAD21, NUCKS1, SPIDR, RPS11, FHIT, TM9SF3, NAV3, RPL30, RPL9, ANKRD28, NNMT

Set: Fulvestrant_NCI-H2030
Fulvestrant perturbation in NCI-H2030 cell line (Tahoe Therapeutics)
